Organism: Homo sapiens
Source: Harmonizome dataset LINCS L1000 CMAP CRISPR Knockout Consensus Signatures
Set type: gene perturbation
Association: gene-gene associations by differential expression of gene A following perturbation of gene B
Measurement: gene expression by L1000 assay

Increased expression (249):
C3, ALB, MT1E, MT1X, DLK1, NNMT, PRAME, SERPINA3, CFB, CCL20, XIC, MT1F, F3, MT1G, PENK, SCGB2A1, PRKAR2B, MT1HL1, NUPR1, ASRGL1, MT1H, ATP6V0E2, SLC38A1, PPM1H, MT2A,
MMP7, CHI3L1, FAM171A1, PCCA, RPIA, MT1M, CFI, SERPINA5, PCP4, YTHDF1, SERPINF1, CDC42, APOB, PITX3, PEG10, ANPEP, NPY, AFP, ARID4A, AGT, LGR5, GMPR, CDKN2C, CTSB, RNPS1,
APOD, FADS3, MLF1, IL1R1, BEX1, FABP1, FCGBP, HP, ALDH1A1, NQO1, STC2, PTDSS1, PEG3, PASK, CD320, MAGEA3, APOH, TMEM231, APOA2, OPHN1, AHSG, PRUNE2, WFDC2, KYNU, SNCA,
IKBKE, BTF3P11, GMDS, APOA1, MSX1, ORM1, BIK, HS2ST1, PLLP, FAM107A, BAMBI, SPRED2, ZW10, VTCN1, SORD, B4GALT5, LOC283683, LDLRAD4, PHYH, ITIH2, FUCA1, LRIG1, RAB29, POLR2D, LGALS13,
SPA17, CDH2, CST3, C1RL, ALDH2, ANKRD10, AMBP, TCTN2, PDLIM4, GAP43, PIN1, TRAPPC3, TEX10, CEP15, EFHC2, PPP1CB, CLGN, MYB, GARS1, CHKB, TIMP1, PTGDS, MB, PLEKHB1, GABRP,
ALG6, H2BC12, PTN, ZBTB18, PIGB, RIPOR2, MCUB, IGFBP2, RNASET2, NCAM1, OAT, RAI14, ERP29, SMYD3, MUC16, ZNF552, SPATA20, PRKCA, SLCO1B3, HMG20B, CPQ, APMAP, SHQ1, ADGRE1, ATG101,
THYN1, NDRG3, PTPRG, PCYOX1L, AZGP1, ABCD3, DIO1, DIRAS3, PSMB9, PTP4A2, SERPINA7, SOX17, NKX3-1, MMP9, SAA4, TSEN2, CEMIP, RALY, CP, CHPT1, PROM1, MXRA7, PKIG, IL33, SNHG32,
APOC2, DEPTOR, ATP7B, SFRP1, SEPTIN6, TAF10, EYA2, SOX10, NDP, PLOD2, FHIT, CHMP7, CIAO3, STMN2, SOD2, LEF1, IGFBP1, TPST1, NRXN3, MXRA5, SSB, TMOD1, ATP1A1, TGFBI, SINHCAF,
FYB1, DUOX2, LTB, APBA2, LAMB1, GYG1, SSX1, PYROXD1, LAPTM4B, UBR7, HBZ, UCP2, RRAS2, DYNLRB1, CORO2B, GLDC, TRAF5, ABCC4, SUCLG2, ARHGEF3, PLAAT1, CCNG1, LOX, PARVA, BTBD3,
ACP3, ELOVL5, PLP1, HAS1, HPCAL4, GPX2, BABAM2, GREB1, REPIN1, GFAP, TCEAL4, RLN1, NRN1, MSRA, TM4SF1, PHGDH, ACO1, GLB1L2, ARG2, NECTIN3, HAMP, SYT1, MAL, TBX3

Decreased expression (249):
HOPX RPS4Y1 MCOLN1 AQP3 PCNA KLK10 MALL FABP4 JCHAIN CA2 CEACAM6 ADGRF5 C1QB NDNF MGLL DMTF1 HLA-DQA1 SCD CD36 RHCG TBX2 GRB14 HMGCS1 S100A7 RGS5
ASPN PCLAF MAP7 CDA KLK5 S100P IVL CLCA2 SFTPB PMM2 FGFBP1 RAPGEF2 GPRC5A LPCAT1 CRCT1 LYPD3 NR2F1 CEACAM5 CANX RAB25 SPRR3 CITED2 REEP5 HPGD DUSP5
STK10 SFTPA2 RAB38 KLF5 KLF6 NOTCH3 SCEL GPX3 SDC1 SOWAHC PPL KDM5D SERPINB5 TRAM1 EIF2S3 ADM PLEKHM1 MBOAT7 QKI ACP5 PAPSS2 CXADR CEACAM1 CCL18 COXFA4L2
HIP1 PON3 CARHSP1 MAFB HACD3 C1QA ANOS1 DNAJB9 LYPLA1 SSR4 NUSAP1 SFTPC GAB2 PRRG4 ZNF185 DSC2 TMPRSS11E SPINK2 PLK2 NCK1 SPRR1A KLK6 OGA SPINK5 INAVA
TAGLN CYBB HLA-DPA1 DENND1B UBXN7 IER5 GREM1 RAB32 SPRR2B SEPTIN10 CENPU RRM2 GUCY1A1 MDFIC PLN HSPA13 SNRK CD14 CHD9 TNFSF13B KLK12 ZKSCAN1 FCGR2B KRT6A TOX3
S100A12 CST6 ADH1B EMC2 POLR2J2 CRABP2 FEZ2 HSPA6 PCDH9 SLPI SPRR1B IL36RN KLF13 CCND2 TXNDC15 MNDA CHST15 MACF1 TXN SLAMF7 FRZB CLIC5 KLK13 MARCKS PTPRZ1
DIO2 CLPX SERINC1 SELENOT MAP4K4 OPN3 ERBB2 MCM7 CRNN SPTBN1 MPHOSPH8 FLNA CST1 FNBP1 SASH1 COL10A1 SH2B2 PSMD10 SLCO2A1 EIF1AY KDR CRK CISH KIF20A CTSS
ATP8B1 PDZD2 GALNT3 ECHDC3 EMCN FST GUSBP3 DCUN1D4 EGFR PTPN13 SPINT2 S100A8 NPIPB3 CLTB CDH5 TMEM45A CA4 CCP110 JPT1 CD163 TGFB1 ERG TGM3 NRBF2 SLC6A14
FKBP11 PLXND1 HDGFL3 THBS2 ABHD17B S100A9 MSMO1 EPPK1 KLK7 BMP2 RAB11FIP1 RBM47 BTG3 CTSV SEMA4A FCGR2A SLC15A3 SLC31A2 TMPRSS11D KRT17 ZNF117 FRY CUX1 DMXL2 TACSTD2
HS3ST2 MAP2 MZB1 PDZK1IP1 PALLD FSCN1 ARNT2 GABRE FGL2 ANO1 LYRM2 RPL10 ZNF750 TSPAN6 FCN3 DEFB4A ARMCX1 GDPD3 LIMCH1 ENTPD1 ATF7IP VDAC1 ABCC5 GJA1

Gene set: LMTK2
lemur tyrosine kinase 2. The protein encoded by this gene belongs to the protein kinase superfamily and the protein tyrosine kinase family. It contains N-terminal transmembrane helices and a long C-terminal cytoplasmic tail with serine/threonine/tyrosine kinase activity. This protein interacts with several other proteins, such as Inhibitor-2 (Inh2), protein phosphatase-1 (PP1C), p35, and myosin VI. It phosporylates other proteins, and is itself also phosporylated when interacting with cyclin-dependent kinase 5 (cdk5)/p35 complex. This protein involves in nerve growth factor (NGF)-TrkA signalling, and also plays a critical role in endosomal membrane trafficking. Mouse studies suggested an essential role of this protein in spermatogenesis. [provided by RefSeq, Oct 2009] (NCBI Entrez Gene Database, 22853)
Link: https://ncbi.nlm.nih.gov/gene/22853
